Gene set: Artificial Escape Xci Cdkl5 GSE137663 4
Species: Homo sapiens
Database: Enrichr library RNAseq Automatic GEO Signatures Human
Study: GSE137663
Set type: genes differentially expressed between conditions of a GEO RNA-seq study

Up-regulated or higher (250):
AASS, ABCC8, ABI3BP, AC010980.2, AC145212.2, ADAMTS16, ADAMTS17, ADAMTS19, ADCY8, ADRA2A, AGTR1, AHSA2P, AK5, AKR1C1, AOPEP, APBA1, ARHGAP6, ARHGEF28, ATG16L2, BCL11A, BMF, BMPER, BTBD8, C2orf68, C7,
CALCOCO1, CCDC183, CCDC78, CCNL2, CDKL5, CDKN1A, CHL1, CHRM2, CMAHP, CORIN, CREB3L4, CREB5, CSAD, CTD-2545G14.7, CYP2D7, DAAM2, DACH1, DCN, DKK2, DLX5, DQX1, DUSP2, DYNC1I1, EBF1, EDA2R,
EDIL3, EDNRA, EEF1A1, EGFL8, EGR1, ELMO1, ENGASE, ENPP2, F2RL2, FAM13A, FAM229A, FAM78B, FAM89A, FAT4, FBN3, FBXO32, FCGBP, FGFR2, FGFRL1, FLRT1, FNDC5, FOXC1, FRG1DP, FZD1, FZD7,
GABBR1, GAL3ST4, GAPDHS, GARNL3, GASK1B, GATD3, GFRA2, GNB3, GOLGA8A, GOLGA8B, GPR173, GREM2, GRIA3, GRIK2, GRIP2, GSDMB, GSTM2, GUCY1A1, H2AC19, H2AC25, H2AC6, H2BC21, H2BC5, H2BC6, HEMK1,
HERC2P2, HGFAC, ID4, IDUA, IGFBP3, IGFBP5, ING4, ISOC1, KCNG1, KCNMA1, KCTD12, KCTD16, KIAA1217, KIT, KLHL17, LAMB1, LAMB3, LEF1, LHFPL3, LINGO2, LMBR1L, LMO4, LPAR1, LRIG3, LSAMP,
LTB4R, LTK, LUC7L3, LUM, MAB21L1, MAB21L2, MAFB, MAMDC4, MAN2C1, MAOA, MAPK15, MEGF10, MST1, MYC, MYLIP, MYO10, MYO15B, MZF1, NALCN, NAT9, NEBL, NECAB2, NECTIN2, NEIL1, NFATC4,
NFIA, NOTCH1, NRBP2, NRG3, NRXN3, NSUN5P1, NSUN5P2, NTN4, NTNG1, NTRK2, NTRK3, OSBPL5, OSBPL7, OSR2, PABPC1L, PAPPA, PCED1A, PDGFRA, PDZRN3, PEX6, PGGHG, PLAGL1, PLCE1, PLEKHA4, PLEKHN1,
PLXDC2, POU4F2, PPP2R2B, PRICKLE1, PRICKLE4, PRR16, PRSS53, PTEN, PTPRG, RBFOX3, RBM24, RELN, RIMBP2, RIPPLY2, RNF224, RP11-512M8.5, RP11-949J7.8, RPL31, RPL34, RPL9, RPS14, RPS18, RRP7BP, RSAD1, RSRP1,
SCN9A, SEC31B, SEMA5A, SERPINF1, SERPINF2, SGPP2, SIX5, SLC13A4, SLC26A1, SLC8A1, SLC9A3, SLITRK6, SNAI1, SOX11, SPATS2L, SRSF5, SSC4D, SSC5D, SSPOP, ST6GAL1, SYT9, TBC1D10C, TEAD2, TIMP3, TK2,
TLE4, TLL2, TMEM100, TMEM108, TMEM198B, TMEM74, TNC, TNFRSF10B, TRABD2B, TRHR, TRIB2, TRIL, TRIM24, TRIM67, TSPAN8, TTLL3, TXK, TXNIP, VIPR2, YJEFN3, ZIC2, ZIC5, ZNF404, ZNF692, ZRSR2P1

Down-regulated or lower (250):
NEFM, GAREM1, SDC2, DBH, IGF2, ARHGEF16, SEC24D, AK7, GPX7, LRRC61, SPARC, ABCB4, ACHE, ALCAM, HBEGF, TGM2, RFLNB, ELN, LOX, GNG11, GPC4, CNTNAP2, MAP1B, CHRM1, PLXNA2,
ZNF662, SCG5, PRSS23, LYN, GAP43, EYA1, ZNF826P, CSRP1, IQGAP1, BEND4, CACNG4, NMU, PRSS12, MATN3, ZFR2, GALNT6, SUSD1, DNAJC15, CAVIN1, DCX, STOM, IL32, ZBED10P, CYB561, PRTFDC1,
ICAM1, COL3A1, NIBAN1, IL4R, EVC2, TENT5C, TAGLN2, SOX6, RAMP2, TCEAL2, RNF212, NID1, ACTA2, H2AJ, KIF21B, COX17, MCUB, ME3, HS6ST2, SALL4, INSM2, TNFRSF6B, UBE2QL1, TFPI2, SYNJ2,
ANXA5, SLC27A6, ADAM12, FKBP5, ARMCX1, RAB3IP, RPL9P8, INPP1, SERINC2, GNG8, FILIP1L, SERPING1, GNG3, DOK4, PI15, MPV17L, NHSL2, GSAP, MLH3, CBLN2, CHST11, RBPMS2, ACOT2, SLC43A3, FOXM1,
SLC35D3, MAP1A, CCN1, CPLX2, DHCR24, OAS3, DDAH1, CEMIP, HEG1, CNN1, TAGLN, RSPO4, NOS1, SPOCK2, TRIM36, SLIT1, LBH, MICAL2, MAP7D2, SLC30A1, KALRN, CPLX3, GREM1, PLP2, TGFB2,
BASP1, UNC13D, GLT1D1, PRR11, KRT18, TPM1, ZNF518B, NPPB, PDE4D, FBN1, EGFR, MYOZ3, TES, UGT8, ALDH1L2, S100A6, FRZB, FUT4, ARHGAP22, HSPA2, CORO2A, CD44, ATP8A1, ADAMTS9, SEPTIN6,
MKI67, SPTB, MYH10, SGK1, TIMP2, P2RX5, ASTN2, ASF1B, MYO1D, ME1, NCKAP5, PEG10, STARD13, MYD88, GPRC5B, SOX7, ZSCAN12P1, SLC18A1, NEFL, CPA4, VAT1L, RTL1, GPR176, ENC1, COL9A3,
NRCAM, GRM8, RD3, VCAM1, ETV1, DUSP26, NELL2, FAR2, TUNAR, EPAS1, MGAT5, ENDOD1, SPOCK1, SYNPO2, ANXA2, EVA1A, ITGA2, CD274, GAL, NQO1, DIAPH3, STAT5A, B3GALNT1, CRABP2, CCDC152,
PLIN2, SERTM2, SERPINA5, TUBA1B, ZCCHC12, SGIP1, HPCAL4, RIMS3, PLAAT3, ARPIN, LRRC8C, IL20RA, FN1, PHETA2, MAOB, MEST, DOCK11, SLC6A2, QNG1, TMSB4X, TENM3, PARVA, SYT7, INPP5F, OTULINL,
HSPA12A, GPR68, DLK1, ACTG2, NPY, TCIM, RGS9, DPP10, TMEM229A, GFRA3, RDH10, APBB2, MATN2, TNIK, KIAA0040, EML1, CCL2, TJP2, RFTN1, GPD2, NIPAL4, FAM163A, TRIM14, OLFML2B, ACE
